BRD-K43620258_3,5-dichloro-2-hydroxy-N-(2-methoxy-5-phenylphenyl)benzenesulfonamide_MDST8_6.0_h_80.0_um
Homo sapiens, Harmonizome dataset LINCS L1000 CMAP Signatures of Differentially Expressed Genes for Small Molecules

Set type: small molecule perturbation
Association: gene-small molecule associations by differential expression of gene following small molecule perturbation
Measurement: gene expression by L1000 assay

Increased expression (107):
- CXCL8 (C-X-C motif chemokine ligand 8)
- CHEK2 (checkpoint kinase 2)
- CMAHP (cytidine monophospho-N-acetylneuraminic acid hydroxylase, pseudogene)
- KLF4 (KLF transcription factor 4)
- TNFAIP3 (TNF alpha induced protein 3)
- CBLB (Cbl proto-oncogene B)
- EMX2 (empty spiracles homeobox 2)
- IARS1 (isoleucyl-tRNA synthetase 1)
- ANPEP (alanyl aminopeptidase, membrane)
- FKBP11 (FKBP prolyl isomerase 11)
- DDIT3 (DNA damage inducible transcript 3)
- VEGFA (vascular endothelial growth factor A)
- CHAC1 (ChaC glutathione specific gamma-glutamylcyclotransferase 1)
- RBPMS (RNA binding protein, mRNA processing factor)
- WIPI1 (WD repeat domain, phosphoinositide interacting 1)
- PCK2 (phosphoenolpyruvate carboxykinase 2, mitochondrial)
- MARS1 (methionyl-tRNA synthetase 1)
- STC2 (stanniocalcin 2)
- CCNB1IP1 (cyclin B1 interacting protein 1)
- MAN1A1 (mannosidase alpha class 1A member 1)
- TRIB3 (tribbles pseudokinase 3)
- HSPA13 (heat shock protein family A (Hsp70) member 13)
- TNFAIP6 (TNF alpha induced protein 6)
- PAM (peptidylglycine alpha-amidating monooxygenase)
- CBS (cystathionine beta-synthase)
- LGR5 (leucine rich repeat containing G protein-coupled receptor 5)
- SLC7A5 (solute carrier family 7 member 5)
- MMP1 (matrix metallopeptidase 1)
- GRIA2 (glutamate ionotropic receptor AMPA type subunit 2)
- PHGDH (phosphoglycerate dehydrogenase)
- GARS1 (glycyl-tRNA synthetase 1)
- PTP4A1 (protein tyrosine phosphatase 4A1)
- PDE4DIP (phosphodiesterase 4D interacting protein)
- RBP4 (retinol binding protein 4)
- C6orf62 (chromosome 6 open reading frame 62)
- NTS (neurotensin)
- SLC38A1 (solute carrier family 38 member 1)
- PLAAT3 (phospholipase A and acyltransferase 3)
- PMAIP1 (phorbol-12-myristate-13-acetate-induced protein 1)
- RCAN1 (regulator of calcineurin 1)
- KCNMA1 (potassium calcium-activated channel subfamily M alpha 1)
- ACBD3 (acyl-CoA binding domain containing 3)
- IFITM1 (interferon induced transmembrane protein 1)
- HMOX1 (heme oxygenase 1)
- ASNS (asparagine synthetase (glutamine-hydrolyzing))
- ATF4 (activating transcription factor 4)
- TMEM47 (transmembrane protein 47)
- CTH (cystathionine gamma-lyase)
- PTGS2 (prostaglandin-endoperoxide synthase 2)
- CALU (calumenin)
- CEBPG (CCAAT enhancer binding protein gamma)
- UGT2B28 (UDP glucuronosyltransferase family 2 member B28)
- SLC3A2 (solute carrier family 3 member 2)
- IER3 (immediate early response 3)
- HAPLN1 (hyaluronan and proteoglycan link protein 1)
- COMP (cartilage oligomeric matrix protein)
- SHMT2 (serine hydroxymethyltransferase 2)
- NIBAN1 (niban apoptosis regulator 1)
- GNAI1 (G protein subunit alpha i1)
- SLC39A14 (solute carrier family 39 member 14)
- TTC28 (tetratricopeptide repeat domain 28)
- SULF1 (sulfatase 1)
- LARP6 (La ribonucleoprotein 6, translational regulator)
- GDF15 (growth differentiation factor 15)
- CRYAB (crystallin alpha B)
- MTHFD2 (methylenetetrahydrofolate dehydrogenase (NADP+ dependent) 2, methenyltetrahydrofolate cyclohydrolase)
- CARS1 (cysteinyl-tRNA synthetase 1)
- MICAL2 (microtubule associated monooxygenase, calponin and LIM domain containing 2)
- ATF3 (activating transcription factor 3)
- STEAP1 (STEAP family member 1)
- CHI3L1 (chitinase 3 like 1)
- KCNJ2 (potassium inwardly rectifying channel subfamily J member 2)
- ATP2B1 (ATPase plasma membrane Ca2+ transporting 1)
- DNAJB9 (DnaJ heat shock protein family (Hsp40) member B9)
- KDELR3 (KDEL endoplasmic reticulum protein retention receptor 3)
- GFPT1 (glutamine--fructose-6-phosphate transaminase 1)
- PRKACB (protein kinase cAMP-activated catalytic subunit beta)
- IL1B (interleukin 1 beta)
- IDO1 (indoleamine 2,3-dioxygenase 1)
- HSP90B1 (heat shock protein 90 beta family member 1)
- RNF5 (ring finger protein 5)
- ZIC1 (Zic family zinc finger 1)
- SCRG1 (stimulator of chondrogenesis 1)
- DDIT4 (DNA damage inducible transcript 4)
- XYLT1 (xylosyltransferase 1)
- MET (MET proto-oncogene, receptor tyrosine kinase)
- GADD45A (growth arrest and DNA damage inducible alpha)
- KLF9 (KLF transcription factor 9)
- TARS1 (threonyl-tRNA synthetase 1)
- PRKCH (protein kinase C eta)
- TPD52L1 (TPD52 like 1)
- YARS1 (tyrosyl-tRNA synthetase 1)
- CNN3 (calponin 3)
- PLAGL1 (PLAG1 like zinc finger 1)
- CEMIP (cell migration inducing hyaluronidase 1)
- MAP7 (microtubule associated protein 7)
- XBP1 (X-box binding protein 1)
- HERPUD1 (homocysteine inducible ER protein with ubiquitin like domain 1)
- NFIL3 (nuclear factor, interleukin 3 regulated)
- PSAT1 (phosphoserine aminotransferase 1)
- RCN3 (reticulocalbin 3)
- CD36 (CD36 molecule (CD36 blood group))
- ASS1 (argininosuccinate synthase 1)
- H1-0 (H1.0 linker histone)
- RHOQ (ras homolog family member Q)
- NR4A2 (nuclear receptor subfamily 4 group A member 2)
- WARS1 (tryptophanyl-tRNA synthetase 1)

Decreased expression (86):
- 1060P11.3
- ACTA2 (actin alpha 2, smooth muscle)
- ADI1 (acireductone dioxygenase 1)
- ALOX5 (arachidonate 5-lipoxygenase)
- ALOX5AP (arachidonate 5-lipoxygenase activating protein)
- ANXA2 (annexin A2)
- ATF5 (activating transcription factor 5)
- C1orf116 (chromosome 1 open reading frame 116)
- C2CD5 (C2 calcium dependent domain containing 5)
- C7 (complement C7)
- CAST (calpastatin)
- CCN1 (cellular communication network factor 1)
- CCN2 (cellular communication network factor 2)
- CCNA2 (cyclin A2)
- CCND1 (cyclin D1)
- CCNE2 (cyclin E2)
- CDC25A (cell division cycle 25A)
- CDCA4 (cell division cycle associated 4)
- CETN2 (centrin 2)
- COL1A1 (collagen type I alpha 1 chain)
- COL1A2 (collagen type I alpha 2 chain)
- COL3A1 (collagen type III alpha 1 chain)
- COL4A1 (collagen type IV alpha 1 chain)
- COL4A2 (collagen type IV alpha 2 chain)
- COL6A3 (collagen type VI alpha 3 chain)
- CTSH (cathepsin H)
- CXCR4 (C-X-C motif chemokine receptor 4)
- CYP2B7P (cytochrome P450 family 2 subfamily B member 7, pseudogene)
- CYP4B1 (cytochrome P450 family 4 subfamily B member 1)
- DCN (decorin)
- DNAJA1 (DnaJ heat shock protein family (Hsp40) member A1)
- DTL (denticleless E3 ubiquitin protein ligase adapter)
- EFEMP1 (EGF-like fibulin extracellular matrix protein 1)
- EFNB2 (ephrin B2)
- F13A1 (coagulation factor XIII A chain)
- FASTKD5 (FASTK mitochondrial RNA regulator 5)
- FBLN1 (fibulin 1)
- FLRT2 (fibronectin leucine rich transmembrane protein 2)
- GATM (glycine amidinotransferase)
- GBP1 (guanylate binding protein 1)
- GINS2 (GINS complex subunit 2)
- GRAMD1C (GRAM domain containing 1C)
- HPGD (15-hydroxyprostaglandin dehydrogenase)
- HSP90AA1 (heat shock protein 90 alpha family class A member 1)
- HSPA1A (heat shock protein family A (Hsp70) member 1A)
- ID3 (inhibitor of DNA binding 3)
- ID4 (inhibitor of DNA binding 4)
- INSIG1 (insulin induced gene 1)
- LAMP5 (lysosome associated membrane protein 5)
- LEF1 (lymphoid enhancer binding factor 1)
- LPCAT1 (lysophosphatidylcholine acyltransferase 1)
- LYZ (lysozyme)
- MARCKSL1 (MARCKS like 1)
- MEGF9 (multiple EGF like domains 9)
- MSH6 (mutS homolog 6)
- MSMO1 (methylsterol monooxygenase 1)
- MYCBP (MYC binding protein)
- MYH10 (myosin heavy chain 10)
- NQO1 (NAD(P)H quinone dehydrogenase 1)
- NSDHL (NAD(P) dependent 3-beta-hydroxysteroid dehydrogenase NSDHL)
- NSG1 (neuronal vesicle trafficking associated 1)
- PEG10 (paternally expressed 10)
- PODXL (podocalyxin like)
- PRKAR2B (protein kinase cAMP-dependent type II regulatory subunit beta)
- PRSS23 (serine protease 23)
- PTCH1 (patched 1)
- RRM2 (ribonucleotide reductase regulatory subunit M2)
- S100A8 (S100 calcium binding protein A8)
- SCD (stearoyl-CoA desaturase)
- SCNN1A (sodium channel epithelial 1 subunit alpha)
- SDC1 (syndecan 1)
- SERPINB5 (serpin family B member 5)
- SFRP1 (secreted frizzled related protein 1)
- SOX4 (SRY-box transcription factor 4)
- TACC2 (transforming acidic coiled-coil containing protein 2)
- TACSTD2 (tumor associated calcium signal transducer 2)
- TM4SF1 (transmembrane 4 L six family member 1)
- TMEM97 (transmembrane protein 97)
- TMSB15A (thymosin beta 15A)
- TNFSF10 (TNF superfamily member 10)
- TSPAN8 (tetraspanin 8)
- TUBB2A (tubulin beta 2A class IIa)
- TUBB3 (tubulin beta 3 class III)
- TUBB6 (tubulin beta 6 class V)
- UCP2 (uncoupling protein 2)
- VAT1 (vesicle amine transport 1)
